Gene set: CPC014 HCC515 6H-BRD-K05104363-10.0
Species: Homo sapiens
Database: Enrichr library LINCS L1000 Chem Pert
Set type: genes differentially expressed after treatment with a drug or compound
Resource: https://clue.io/

Up-regulated or higher (54):
- CD81 (CD81 molecule)
- ASGR1 (asialoglycoprotein receptor 1)
- SQLE (squalene epoxidase)
- SOD2 (superoxide dismutase 2)
- PTK2B (protein tyrosine kinase 2 beta)
- ACO2 (aconitase 2)
- ZNF816 (zinc finger protein 816)
- FAH (fumarylacetoacetate hydrolase)
- EMX1 (empty spiracles homeobox 1)
- SLC29A1 (solute carrier family 29 member 1 (Augustine blood group))
- EHD3 (EH domain containing 3)
- CDK13 (cyclin dependent kinase 13)
- C6orf62 (chromosome 6 open reading frame 62)
- CLEC16A (C-type lectin domain containing 16A)
- ANKRD12 (ankyrin repeat domain 12)
- SLC22A1 (solute carrier family 22 member 1)
- CRB1 (crumbs cell polarity complex component 1)
- LGI1 (leucine rich glioma inactivated 1)
- DLGAP2 (DLG associated protein 2)
- GNAI2 (G protein subunit alpha i2)
- PRCP (prolylcarboxypeptidase)
- RNASEH2A (ribonuclease H2 subunit A)
- ALMS1 (ALMS1 centrosome and basal body associated protein)
- SLC30A10 (solute carrier family 30 member 10)
- FZD2 (frizzled class receptor 2)
- CREM (cAMP responsive element modulator)
- PLXNB1 (plexin B1)
- CLN3 (CLN3 lysosomal/endosomal transmembrane protein, battenin)
- SRGN (serglycin)
- INTS3 (integrator complex subunit 3)
- ASCL1 (achaete-scute family bHLH transcription factor 1)
- TRIM13 (tripartite motif containing 13)
- RETREG2 (reticulophagy regulator family member 2)
- HUS1 (HUS1 checkpoint clamp component)
- MELK (maternal embryonic leucine zipper kinase)
- CASKIN2 (CASK interacting protein 2)
- CCDC59 (coiled-coil domain containing 59)
- CENPC (centromere protein C)
- AKR7A2 (aldo-keto reductase family 7 member A2)
- PLXDC1 (plexin domain containing 1)
- CYTH1 (cytohesin 1)
- ABHD2 (abhydrolase domain containing 2, acylglycerol lipase)
- PLXNA1 (plexin A1)
- SLC3A2 (solute carrier family 3 member 2)
- TCF12 (transcription factor 12)
- CAPNS1 (calpain small subunit 1)
- DHDDS (dehydrodolichyl diphosphate synthase subunit)
- SLC38A6 (solute carrier family 38 member 6)
- EP300 (EP300 lysine acetyltransferase)
- GNG5 (G protein subunit gamma 5)
- GLRX (glutaredoxin)
- GNAI3 (G protein subunit alpha i3)
- C11orf71 (chromosome 11 open reading frame 71)
- PLSCR2 (phospholipid scramblase 2)

Down-regulated or lower (85):
AKR1B1, GTF3C2, CEP43, FAM149B1, RECK, EPN1, ASAP2, ARID4A, ZNF821, PPP1CA, CAD, AURKA, CDV3, CD80, EHMT1, HLA-DRA, ALG12, HNRNPAB, CLN8, LOC100507009, ZNF783, TM9SF1, CEP85, CLDN7, HDAC6,
NUDT21, CCL5, DKK3, ATP2C1, HTR5A, ABCA6, CPOX, ZNHIT2, ZP2, ATP6V0E1, IPO9, HFE, ARHGAP35, CEP290, GUF1, HLA-DMA, PDGFRL, ABCA5, ACSBG1, LINC01565, PRPF18, ALX3, NPRL3, CTRB2, PNLIPRP2,
CDC40, AQP1, SH3BP5, CPNE6, BBIP1, DPF2, FKBP1A, EPM2AIP1, ALDH7A1, ATXN2L, CDT1, DCUN1D4, CCR9, PDE4DIP, CEP76, FAM114A2, DBH, AMACR, NALF1, EN1, GNA11, LOX, KDM4B, IGFBP6, BICD2,
ASMTL, SMNDC1, FAM153A, CA4, BCR, BHLHE40, HDC, CARMIL1, RAP1GAP, GPD2
